# Chd1 Oncogenic Hijacking Ar GSE117429 1

Organism: Homo sapiens
Source: Enrichr library RNAseq Automatic GEO Signatures Human
Set type: genes differentially expressed between conditions of a GEO RNA-seq study

Up-regulated or higher (250):
AC240274.1, ACADVL, ACER2, ADGRG1, ADGRG6, AHR, AIDA, AKTIP, ALCAM, ALDH2, ALS2CL, AMOTL1, AMOTL2, ANK3, ANO7, ANO9, AQP3, ARHGDIG, ATF6B, ATP10B, ATP10D, BAG2, BANK1, BARD1, BNIP3P30,
BOK, BRPF3, BTN2A1, BTN3A1, BTN3A3, C6orf47, CALR, CAMK2N1, CCDC122, CCDC159, CCDC180, CD9, CDH12, CDK19, CDKN1A, CLCN3, CLDN12, CLDN4, CLSTN3, CNOT12, COL5A1, COL6A1, CPQ, CPT1C, CRISP3,
CSRP1, CTD-2666L21.1, CTSF, CUL7, DDAH2, DDR1, DLG4, DLG5, DNAH8, DNAJB14, DNASE1, DSC2, DST, DTNA, DUSP8, EFCAB11, ELMOD2, ELOVL6, EME2, ENPP5, ENTREP2, EPB41L2, EPHA6, EPOR, EPS8L1,
ERBB3, ESPN, FBXO9, FCHSD1, FN1, FXYD3, GDPD1, GGT1, GINM1, GJB1, GNAI1, GTPBP2, GULP1, H2AJ, HDX, HFE, HLA-B, HLA-C, HLA-E, HOXB3, HSH2D, IFITM2, IFITM3, IL10RA, IL1RN,
IL6R, INHA, ITGA2, ITPR2, ITPRID2, IYD, KCNH8, KCNQ1, KCNQ2, KHDC1, KIFC1, KLC4, KLHL3, KRTAP5-1, KRTAP5-2, LACC1, LAMA3, LAMB1, LDAF1, LDLR, LDOC1, LEMD2, LPCAT2, LRRC4C, LTBP2,
LYPD6B, MAGEC3, MAGED1, MAN2A1, MANEAL, MAP1B, MAPK13, MAPK14, MATN2, MDGA1, MICA, MKNK2, MLPH, MLXIP, MME, MOV10, MSMO1, MVP, MYEF2, MYO6, NAP1L5, NBPF1, NCAM2, NECTIN2, NETO1,
NOTCH3, NPTXR, NRSN2, NXPH4, OBSL1, OLFM1, OR51E1, ORAI3, PARP10, PBX2, PCDHGA3, PCDHGB5, PCYOX1, PEG3, PEX11A, PLA2G12A, PLA2G2A, PLP2, PLPPR2, POFUT1, POLH, PPIC, PRPH, PRRG1, PRSS16,
PTK6, PTPN20, PTPRU, QSOX1, RAB26, RANBP9, RGS11, RIMS1, RING1, RP11-810K23.10, RTEL1, SACK1E, SCNN1A, SH3RF1, SHFL, SHISA5, SHROOM1, SLC17A5, SLC35B2, SLC39A7, SLC39A8, SMARCA5, SP140L, SPART, ST7,
STAT5A, STK38, STOX2, SVIP, SYNE3, SYNGR2, SYT7, TAPBP, TCEA3, TFPI, TGFBR2, TIMP2, TM7SF2, TMEM192, TMEM205, TMEM42, TMEM50B, TMEM63B, TMPRSS6, TMSB4X, TNFRSF14, TNS1, TNS2, TP53INP2, TPTE,
TRAM2, TRIM38, TRPC1, TSPAN1, TSPAN9, TSPOAP1, TTC39A, TUBA1A, TXNDC12, UBA7, UBR2, USP25, UTY, VANGL2, VCX, VPS13A, VWF, WWC2, ZBTB22, ZC3HAV1L, ZMAT1, ZNF204P, ZNF208, ZNF676, ZNF728

Down-regulated or lower (250):
UBXN1, MIPEP, RPLP0, SIPA1L2, RPL21, RPS13, EIF3L, MTURN, DDX53, LZTFL1, GANC, ARHGEF17, GABRE, AC012314.4, EIF3H, CYSTM1, DGKZ, CD24, CMBL, CYP4F22, RPS20, PXDN, MYG1, EFCC1, GGT7,
GTF2IP8, RPL4, ENOX1, FBLN2, RPS5, MS4A8, GASK1A, RPL32, RPL18A, HLA-DRA, GPC3, ADAMTS6, XAGE1B, TPD52L1, XPNPEP3, DNAH5, AC079355.1, HYDIN, MAST4, AC012314.3, AC012314.1, NUDT8, RPL17, SEPTIN3, EEF1B2,
RPS25, SLITRK3, RP11-572P18.1, MAGEC2, RWDD2B, AC012314.2, SLC22A3, CHRM3, MAGEA1, EIF3K, RAI14, DEPDC1, RCBTB2, RPS8, NCBP2, GLDC, DUSP4, TOX3, GRIK1, DPYSL3, ZBBX, TCIRG1, RPL23, RP11-566K19.8, CHD3,
PAGE1, RPL35A, RPL3, OSBPL3, RPL6, MAGEC1, FERMT2, RASAL2, SEMA6D, KCNJ3, RPL9P8, CDH26, AC012314.5, VASH2, MAGEA4, ING3, CHDH, CADPS2, USP9YP28, NTPCR, CHST3, SLC40A1, ACSS1, PRKDC, TRNT1,
UNC80, MEST, EIF3D, RPL10L, RSPO4, RSU1, CPLANE1, RPSA, RPS15A, APBB1, PEX26, RPL12, GTF2IP6, TENM2, RPL27A, UNC5C, GPD2, RBPMS2, TTC29, DOCK1, ADGRD1, ALDH5A1, AL078584.1, SAMM50, RSL24D1,
EEF1G, VIM, ZCWPW1, ZNG1C, RPL7, BMP6, MGLL, FERMT1, ANTXRL, RPS7, RPL37, GAGE12F, RPS12, GSDME, TKFC, RPL5, TUSC1, PLAAT3, LA16C-3G11.7, KCNMA1, RPL24, NSA2, DNALI1, ST6GAL1, RTL5,
BTF3, BID, C1QTNF9B, CYP4F23P, LRRC7, MAP2, AC012314.6, SH3BGRL, GSTT1, HSFY2, NMNAT2, SDSL, DSC3, RPS3, RPS6, SFMBT2, RPS24, RPL10, MT1G, TMSB10, CNTN5, RPL31, NFIB, CDCA7L, DNAJC15,
EFNB2, XAGE1A, NOD1, SOHLH2, RPL30, RPL18, RPS27, HMGXB4, RPS16, ATF4, ITPRIPL2, SACS, SPATA18, GSTA1, PTGFR, HMGN5, RPL7A, SEC31A, CTAG2, RACK1, PIK3R1, RPL26, LDHB, RPS21, RPL23A,
SYDE1, RPL36A, PCDHB8, GAGE12G, SMARCD3, CLU, RPL14, FXR1, BMPR1B, HAUS4, CNKSR1, BCHE, RPL39, PURA, MAJIN, RHOBTB3, RPS11, RPL13A, RALYL, PES1, CRACD, RCN3, NEBL, NTNG1, KLF7,
EFNB3, TNFRSF19, ADPRHL1, AACSP1, RPL19, RPL11, ADCY1, CABIN1, GYG2, RPS29, PARP14, THOC5, RIPOR2, LOX, THTPA, RPL23AP42, CHRM4, VN1R71P, FER1L4, SSX2, RPS23, EIF3E, GAGE1, TUFMP1, PEG10

Study: GSE117429
